ERP27
Homo sapiens, Harmonizome dataset LINCS L1000 CMAP CRISPR Knockout Consensus Signatures

endoplasmic reticulum protein 27. ERP27 is a noncatalytic member of the protein disulfide isomerase (PDI; see MIM 608012) family of endoplasmic reticulum (ER) proteins (Alanen et al., 2006 [PubMed 16940051]).[supplied by OMIM, Mar 2008] (NCBI Entrez Gene Database, 121506)

Link: https://ncbi.nlm.nih.gov/gene/121506
Set type: gene perturbation
Association: gene-gene associations by differential expression of gene A following perturbation of gene B
Measurement: gene expression by L1000 assay

Increased expression (250):
SSBP2, RPS4Y1, PAN2, KDM5D, DES, EIF1AY, ACTG2, ACTC1, GABRE, KIF20A, KANK2, ACTA1, COQ8A, ENO2, GET1, AURKB, MB, PLA2G2A, CHN1, TTN, FHL1, CYP1B1, KLHL41, NVL, LGR5,
TMSB15A, ALDH3A1, GSTT1, TGFBI, SEPTIN10, CNPY3, RARRES2, DYNC2H1, IFI44L, PGD, MYL2, ARHGEF12, AKR1B10, PDLIM3, CDK5RAP3, PER3, CD99, RPL10, PAFAH1B1, EFHC1, ATP5F1B, STON1, COG7, PRUNE2, RERE,
KCNK3, CCNB1, CKM, ACACA, ABCC3, VPS72, GSTA4, NXN, TTC3, PRPF8, ELP1, CS, RXRA, RHOA, MLPH, MCM3, ANOS1, TNNC1, MPPED2, VLDLR, DDX3Y, PLN, NTS, NPC1, H2AX,
VPS45, FABP6, FANCL, FZD2, TNNC2, UQCR10, LUC7L3, ZDHHC11, CP, NCAPD3, SRSF7, ACTN2, IFI44, UBL3, SPEN, LPCAT1, TENT5A, MYOT, SRSF6, MYH2, DLGAP5, MAOA, COLEC12, NELL2, TSPAN8,
PPL, ADH1B, KYNU, SERPINB6, YBX3, MLEC, MS4A6A, MYBL2, PCGF2, PIP4K2B, CENPF, TRMT5, GYS1, ATP1A2, CADPS2, CA9, GPC4, SLN, MBOAT7, HYOU1, PIAS3, TENM3, SETMAR, CETN2, ACADVL,
TMX4, NFATC3, INSM1, MEIS2, SUN1, FOXM1, ESPL1, LIMCH1, NUMA1, BIRC5, PTPRM, PI4KA, ELP5, DPAGT1, MYL1, GOLM1, CENPE, USP18, LIG1, DEGS1, GTF3C1, PRDX2, CKS1B, CASP2, PIMREG,
ASPM, RAD51C, FCER2, MPDZ, RUSC1, ADIPOR2, CRYBG1, FOCAD, TOP2A, HSPB7, EPHB2, DIXDC1, DMXL2, MYO5C, RNASEH2A, LGR4, SOX11, ALOX5, REEP1, CEP15, CPE, CHI3L1, NREP, LGALS13, TMPRSS4,
RET, TIMELESS, SUOX, DNTT, ACTA2, RGL2, PSIP1, ARCN1, EIF2AK2, PDE4DIP, ASF1B, GPATCH8, ADO, CDK19, WDR6, AGR2, IGFBP5, TMEM106C, CSRP3, TPM2, MFAP4, FOXF1, SLC25A1, BCHE, ACAA2,
SPARCL1, SGCG, FXYD6, HMG20B, ASS1, TACC3, ARGLU1, ANP32A, MRPL9, NIT1, NQO2, COL4A6, MEIS1, ANKRD49, PHC1, MX1, RNPEP, LMNB2, MCM10, PCOLCE2, TIA1, MARS1, RANBP1, ADGRG2, SPA17,
RAB20, EZH2, KMT2A, USP9Y, REG3A, SLC37A4, RLN1, PRIM1, NEK3, CEP55, RRAGA, TFF1, CHEK1, WDR19, BMI1, BSCL2, HMGB1, CD40, GNPAT, GARS1, TNNI1, MYL11, TPX2, SETDB1, GPX3

Decreased expression (250):
XIC, SGK1, KRT23, AREG, EIF5A, STAT3, ADD3, ADIRF, KRAS, PITX3, EIF5, MT1E, MT1F, NT5E, HSPB1, THBS1, ANXA1, MT1X, IL6ST, AOC1, STXBP2, HTRA1, PELI1, HERPUD1, CXCL8,
LCN2, MAP7, CXCL2, CA2, GPR137B, MICAL2, BAMBI, OAT, DNAJA3, MFAP3L, IFI27, KRT14, PTK2B, PPIF, MT1H, GADD45A, AQP1, SAT1, S100A12, BEX4, HSPA1A, EFHD1, NTRK2, CYBA, MT1G,
TNFAIP3, PHLDA1, SLC30A1, SOX9, THBS2, MT1HL1, FOSB, BEX1, FNDC3B, PPBP, KLF2, MARCKS, CTSD, HSPA2, SERPINA1, CLC, TM4SF1, RPS27L, ALDH8A1, BCL2A1, BBX, IER5, ASCL1, UQCRH, UGCG,
ANO1, HECA, LIMS1, KRT5, KLHL24, RGS4, ZNF91, PTP4A1, IL6R, SMURF2, DNAJC6, BTG2, RRS1, RND3, TIPARP, BTG1, MCL1, BAX, FSCN1, DKK1, SWAP70, SCGB2A2, STC2, PRG2, NEAT1,
MMP9, VCAM1, RRAGC, CSF2RB, DNAJB9, ARG1, CDK17, PPP1R16B, BBOX1, AKIRIN1, GOLT1B, SERPINE2, CXCL14, SQOR, RAD23B, WIPI1, POLR2D, GLDC, KLK5, S100P, RAP2A, HMGCS2, ALCAM, ERGIC2, PLIN2,
SLC31A2, FMO1, ATP6V1C1, DDX21, ITGA6, RAB29, FTH1, TSC22D2, ICAM2, PF4, VAV3, IGF2BP2, CEMIP, GATM, ADGRG6, MT1M, CKS2, CDKN1A, MAP1LC3B, LEPROT, PSTPIP2, ARHGEF3, PDZK1IP1, COTL1, AK4,
MAFF, TGIF1, PRNP, SEC62, STOM, DAB2, SLC17A5, CMPK1, RELB, PMAIP1, SFRP4, SCRG1, DLX5, TPD52L1, PADI2, LXN, ZG16, MSN, HMGA1, FN1, CAPZA2, CCN2, ZBTB10, TSPO, PEG3,
MAMLD1, ZMAT3, KLF6, FAM107A, CDKN1B, GPX1, NDRG2, CAST, RAB5A, MMD, ELOVL1, RFTN1, ZC3H12A, LY75, EPCAM, RNASE1, FYB1, CXCL12, NMRK1, TOB1, H2AC6, JAG1, SLC26A3, ATP6V1H, COQ10B,
EREG, XPNPEP1, PDCD4, TUBB2A, IL1A, PNRC1, PXDC1, GAS6, ELF1, FGFR3, EIF2S3, E2F3, CTSB, LEFTY1, PPP1R15A, ATP1B3, CLTB, SGCE, AZGP1, WASL, EGR3, LTBP2, TSPYL5, KLK7, ACTN1,
DUSP5, SKAP2, KLK10, CNIH1, EHF, TAC1, SERPINB5, CRK, SLIRP, ENC1, SERPINA3, LAMP5, VNN1, CRYAB, ABHD5, ACP5, PRKAR2B, SIRPA, ASRGL1, CNN3, HMOX1, SERPINE1, IER3, MIR22HG, SRGN
